Gene list: BRD-K01467488
Species: Homo sapiens
Database: Harmonizome dataset LINCS L1000 CMAP Chemical Perturbation Consensus Signatures
Set type: small molecule perturbation
Association: gene-small molecule associations by differential expression of gene following small molecule perturbation
Measurement: gene expression by L1000 assay

Increased expression (218):
PAXBP1, SUGCT, SRI, KIAA0753, AP4M1, CRYZL1, PMS2P5, CFLAR, LIPT1, DCUN1D1, HEMK2, ZNF200, OSGEPL1, FASTKD1, CCL7, UBE2D4, CCN5, EDC3, UBA3, FASTKD3, PALB2, UTP25, WARS2, TMPRSS11D, CYREN,
MRPL46, ZNF117, GABPB1, XPA, ZNF576, NIF3L1, NTF3, HEMK1, DBF4B, ENOSF1, NUP42, PRRX1, GEMIN6, TNIP3, CRLF2, CCNL2, GIN1, GLMN, CEL, RMI1, TIA1, CBX8, TBL1Y, DNAJC15, TRIM45,
LYL1, CIAPIN1, ITGB8, THUMPD2, MED31, GUCA2A, VRK2, SCAF8, HILPDA, TIMM8A, PEX13, KRR1, H1-3, DIMT1, AP5S1, CDKN2C, MCM3AP-AS1, TPSG1, DHX58, NDUFA8, TOE1, OXLD1, TASOR, SYK, MRPL35,
H2AC14, UMPS, NOL8, ZNHIT6, FASTKD2, KLF5, TRIM13, SPTBN4, BAZ1A, UIMC1, MAIP1, FGGY, NUP37, ZMYM1, THG1L, DUS4L, DCPH1, IL2RA, SRPX2, RPL14, MRPL58, GPR68, ELP6, SLC41A3, ANAPC1,
MRPS31, ABHD11, VAMP5, PPP2R2D, PYCR3, WDR73, RWDD2B, PPCS, ABCA4, ST3GAL2, APIP, SLC25A46, MAP3K20, RMND1, FGF18, AGBL5, ZDHHC13, TLK1, MRPL16, KYAT3, GTF2E1, MRPL19, TXNDC9, DOK3, P2RY6,
SLC26A3, C17orf75, SETMAR, CUTC, CARTPT, TMEM177, SUCLA2, CEP152, SNRPG, PAK1IP1, TUBGCP5, QRSL1, SMIM8, ACYP2, SCGB1A1, TRIM14, SPRR3, PLSCR1, EIF2S1, OXSM, ZNF180, CYP1A1, FPGT, PLN, DPY19L4,
ZFAND1, CEACAM3, PCDHGA1, CCNJ, SRSF7, TIPIN, TSLIG2, COPS4, PAX7, CEACAM5, NSMAF, AKAP5, NFU1, SESN1, FZD1, MRPS33, COQ9, SNRPD3, COQ6, GPALPP1, OSGEP, TRMT13, TRMT61B, SRSF6, ITGAE,
SOX21, DMAC2L, DSCC1, DNA2, RDH14, TRIP10, PRRG2, IFNAR2, PMS1, RPL35A, ZMYM5, LRRC41, CEP295, ABT1, CARMIL1, ANKRD2, STAU2, ZNF226, METTL17, SIVA1, CD177, DKK2, DCLRE1A, PSMB10, ERCC3,
FGF20, MCTP2, CSTF1, RFC5, PUS7L, LATS1, B3GNT3, PIGP, TMEM106B, MYCNOS, DONSON, EXOG, PDGFRL, GRK3, PRLH, HCCS, NBN, C1GALT1C1

Decreased expression (199):
C11orf24, HSP90B1, SLC43A1, MAP2K5, GARS1, MFAP3L, TCIRG1, NDEL1, ATG2A, GOT1, NDUFV1, PGRMC2, PPME1, PIN1, LGALS8, ST3GAL5, CDK2AP2, MEF2D, LRPAP1, B4GALT3, VAMP2, KDM2A, LRRC59, EIF4EBP1, ITPKB,
SH2B3, SLC2A3, TXNRD1, THRA, KIAA0513, ATP6V0C, JUND, STXBP1, ATP6V0A1, LY9, CDIPT, INPP5K, SSR2, PPP1CA, RNMT, ARF1, P4HA2, PPP2R5B, GRB10, ARHGEF2, KCNAB2, TRIB1, YWHAB, ATP6V0E2, PEPD,
CLCN3, CDKN2D, PLOD1, NDUFS8, CKAP4, RELA, MYO10, ACTN4, SERPINH1, PSAT1, DNAJB1, HSPA1L, DNAJB2, CDK5R1, KIF21B, YES1, GDI1, CHST8, AP2S1, NGFR, WDTC1, MINDY1, ZNF331, CACNA1I, HDAC5,
WWC3, ERBB3, COTL1, SLC3A2, SERINC3, SPTBN2, USP9X, KIF3C, KIAA0930, HSPA5, MKNK2, RAB6A, DUSP8, TOB2, ABHD4, FKBP1A, PMP22, SLC7A8, OSBP, HSPA1A, YARS1, SARAF, BAG3, TMEM147, CORO2B,
STUM, NID1, NCKAP1, GMPPA, RGS2, APP, ALDH6A1, BSCL2, ALDH2, HYOU1, DOK2, ERP29, GLDC, ATP2B1, CNPPD1, CFL1, TUFT1, SUCO, UBAP1, FXYD7, RGS7, ATP6AP1, DNAJA1, LARP6, SELPLG,
CYLD, SEL1L, SMPD3, KLK5, FAM171A1, KIF1B, IGF2R, PLEKHB1, FOXO4, CHKA, GAS7, TBXA2R, MSN, ENO1, KRT3, PRSS8, GABARAPL1, CORO1B, PTPRZ1, RAP1GAP, RPN2, B3GAT3, ANK3, FLRT1, ARAP2,
RPS6KA2, GFPT2, OS9, SLC7A5, DPAGT1, MAN2A1, GSTZ1, ULK1, SCN2B, SOX9, OCRL, MYO1C, UBR2, DRAP1, WBP2, FYN, EEIG1, NCDN, TJAP1, ATP13A2, FKBP2, PRAF2, IRF1, TAC1, DNM1,
MTCH1, PDXDC1, CALCOCO1, DSC1, ZMIZ1, CREB3L2, XKR8, DGKD, ARHGAP17, TSC22D3, RGP1, RELN, CLTA, NRXN3, MELK, HSP90AA1, SLC35A2, MBTPS1, LPIN2, SRPRA, ATP6V1B2, DOCK9, UBB, AGFG1
